Gene set: Mechanics Multilayer Instruct E15 GSE152486 2
Species: Mus musculus
Database: Enrichr library RNAseq Automatic GEO Signatures Mouse
Study: GSE152486
Set type: genes differentially expressed between conditions of a GEO RNA-seq study

Up-regulated or higher (250):
6430571L13Rik, Abca1, Abo, Acer3, Acot1, Adcy7, Adgra3, Adgrg1, Adra2c, Aff3, AI464131, Alcam, Arhgef19, Arl15, Arl4c, Atoh8, Atp8b1, Bach2, Barx2, Basp1, Bcar3, Bmp3, Camk4, Casz1, Ccdc27,
Ccdc91, Ccer2, Cdc42ep3, Cdk19, Cgnl1, Chmp4c, Chrm1, Cldn23, Cldn3, Cldn8, Clip3, Cltb, Cntfr, Col9a3, Cpm, Cpne5, Cpxm1, Cpxm2, Creb5, Csgalnact1, Ctnnd2, Cttnbp2nl, Ctxn1, Dact2, Dclk2,
Dennd1a, Diras2, Dixdc1, Dnajb13, Dnm1, Dock9, Dok5, Dpysl5, Duox1, Duoxa1, Dusp5, Dusp6, Edar, Edn3, Egr2, Egr3, Elmo1, Entrep2, Ephb6, Eva1a, Fam3d, Fat1, Fblim1, Fbln2, Fbxl20,
Fgf5, Fgf9, Fgfr1, Filip1l, Flnb, Flrt3, Fndc1, Foxd2, Foxe1, Foxi3, Furin, Fzd7, Gab1, Gas1, Gjb4, Gli1, Glis1, Gmpr, Gpr137c, Grik4, Gse1, Gsn, Gtf2ird1, H2-T23, Hba-a1,
Hba-a2, Hhip, Hr, Inhbb, Itgb8, Kif26a, Kirrel3, Klf6, Krt18, Krt19, Krt79, Krt8, Krt80, Krtap2-20, Lama3, Lamc2, Lasp1, Lenep, Lfng, Lgi3, Lgr5, Lgr6, Lhx2, Tbx1, Lpar3,
Lrig3, Lrrc56, Lrrtm1, Ltbp1, Ly6h, Magi1, Maml2, Mcc, Mertk, Mgat5b, Mllt3, Mr1, Mtmr11, Mturn, Mycn, Myh14, Myo6, Myrip, N4bp2l1, Ncam1, Nckap5, Ncor2, Nebl, Nfatc1, Nodal,
Arc, Nptx2, Nrtn, Nyap1, Opn4, Osr1, Patj, Pdlim2, Penk, Phyhip, Pitpnm3, Pak1, Pla2g7, Plcb1, Plch2, Plcl1, Plekhg1, Plet1, Plod2, Ppp1r14c, Prdm1, Prkar1b, Ptch1, Ptch2, Ptgs2,
Pthlh, Ptpre, Pygb, Rab3b, Rai14, Rap1gap2, Rerg, Rev3l, Rhof, Rnd3, Rtl6, Runx1, Sbspon, Scel, Scn2b, Scnn1g, Sema3e, Sema5a, Sema6c, Septin3, Serinc5, Sertad4, Setbp1, Sez6l, Sgms2,
Sh3bp4, Slc12a2, Slc27a1, Slc36a1, Slc36a4, Slc39a8, Slc40a1, Slc8a2, Slco4a1, Smarca2, Smim1, Smo, Smox, Soat1, Sorcs2, Sostdc1, Sox11, Sox9, Sptssb, Srcin1, Srrm4, Synpo2, Tdrd5, Tekt2, Tenm4, Tgfb2,
Tgfb3, Tle1, Tmem198b, Tmem98, Tnfaip2, Tnk1, Tnrc6c, Tpm1, Traf1, Trp73, Trpv4, Trpv6, Tshz3, Ucp2, Unc5c, Vangl1, Vax1, Vldlr, Vwa2, Ypel1, Zcchc18, Zfhx2, Zfp365, Zswim4

Down-regulated or lower (250):
1700025G04Rik, Aatk, Abcc9, Abcg2, Abi3, Adam19, Adcy4, Adgrf5, Adgrl4, Adh6b, Adora2a, Aen, Ajap1, Akp-ps1, Apln, Aplnr, Apold1, Arap3, Arhgap18, Arhgap31, Arhgef15, Asap1, Ass1, Atp8a1, B3gnt3,
Bcl6b, Bop1, C130074G19Rik, C1qtnf9, Castor1, Ccdc3, Ccm2l, Cd93, Cdh5, Cerk, Chst1, Cldn5, Clec14a, Col15a1, Col20a1, Coro2b, Cpa1, Crip2, Crmp1, Csf1, Csf2rb, Cyp2w1, Dab1, Dctd, Deptor,
Dkk4, Dll4, Dysf, Ecscr, Egfl7, Egfl8, Ell2, Eng, Entpd1, Entpd2, Epas1, Erg, Esam, Exoc3l, Fam110d, Fgf20, Filip1, Fli1, Flt1, Flt4, Foxd3, Fras1, Gap43, Gca, Gdnf,
Gdpd5, Gfra1, Gfra3, Gimap1, Gimap4, Gimap6, Gimap8, Gjc3, Gldn, Gm13889, Gm28053, Gnai1, Gng11, Gnl3, Gpihbp1, Gpr17, Gramd2a, Grap, Gucy1a1, Hcls1, Hhex, Hid1, Hip1, Hlx, Hoxb7,
Hoxb8, Hoxc8, Hoxd4, Hoxd9, Hspa12b, Icam2, Ifrd2, Igfbp2, Igsf11, Il1r1, Il27ra, Inpp5d, Insc, Itga7, Kank3, Kcna6, Kcnj8, Kdr, Kit, Klhl30, Lama4, Lef1, Lhpp, Lmo2, Lmx1b,
Lrrc32, Lyn, Mapk12, Mef2c, Megf10, Mfng, Mfsd2a, Mmp15, Mmrn2, Mrc1, Mybpc1, Myct1, Nes, Nid2, Nop2, Nos3, Notch4, Nova2, Npbwr1, Npr1, Nr2f1, Nr2f2, Nr3c1, Nrg2, Nrros,
Odc1, P2rx7, Pax3, Pcdh12, Pcdh17, Pcsk2, Pde2a, Pde8a, Pdgfrb, Pear1, Pecam1, Peg10, Phactr1, Plekha4, Plekho1, Plp1, Plvap, Plxnb3, Plxnd1, Polr1b, Popdc3, Ppp1r16b, Prcp, Prex1, Prex2,
Prnd, Ptprb, Ptprj, Tns1, Ralbp1, Raph1, Rasgrp3, Rasip1, Rbpms2, Rcan2, Rgcc, Ripor1, Robo4, Rora, Rpl12, Rrp12, S1pr1, Sacs, Scarf1, Sdc3, Sema3g, Sema6d, Septin4, Serpinb10, Serpinb7,
Serpinb8, Sgms1, Sh2b3, Sh2d3c, Sh3tc1, Shank3, She, Slc1a4, Slc35f1, Slc38a3, Slc7a1, Slc7a2, Slco2b1, Slfn5, Snx22, Sorbs2, Sox10, Sox15, Sox17, Sox7, Sparcl1, Sprr2a2, Srm, Stab1, Stard13, Stard8,
Styxl2, Tal1, Tecpr1, Tfap2e, Thsd1, Thsd7a, Tie1, Tlr12, Tm6sf1, Tmem204, Tmem255a, Tnfrsf19, Tnfrsf21, Lcp1, Trmt61a, Uck2, Unc45b, Unc5a, Ushbp1, Vat1l, Vwf, Wnt3, Wnt3a, Zeb2
